Organism: Homo sapiens
Source: Harmonizome dataset LINCS L1000 CMAP Chemical Perturbation Consensus Signatures
Set type: small molecule perturbation
Association: gene-small molecule associations by differential expression of gene following small molecule perturbation
Measurement: gene expression by L1000 assay

Increased expression (222):
SNX2, H2BC21, SLC35A1, FUCA1, CAB39, LCMT1, DLX2, FMO5, FRK, VCPIP1, POLB, RAP1GAP, NAA11, SLC25A20, HLA-DMB, RAE1, GPNMB, TAX1BP1, ABHD5, ZMYM6, ATP6V1E1, ARSB, MKLN1, OR7E24, MICB,
MARCO, MS4A6A, CT55, HLA-DMA, NPL, SLC6A16, MMP3, CDC40, PEX13, ADPGK, CD2, BNIP3, POLR2B, HLA-DRB6, LRRFIP2, CDC45, KATNA1, CCR2, RAMP1, GAGE1, AOC2, PSMD1, CD1A, CEP76, COQ8A,
SIGLEC6, CALCOCO2, FDFT1, GLO1, PRUNE1, ADAMDEC1, TM7SF2, TXNIP, FAU, STX12, UTP6, NEU1, MS4A4A, CD1E, CUL4B, NDUFB8, ABI3BP, S100B, IQCB1, LZTFL1, DRC9, ENTPD7, HINFP, NELL2, ANKHD1,
ZBTB6, YOD1, LYST, ALOX5, H1-2, SMPD3, RNF114, WIF1, SLC5A6, ADIPOR1, SECTM1, SRF, FKBPL, NAPG, TRAT1, PPP1R7, ALG6, CLEC10A, CENPU, DCT, EFHC2, HEXB, DDX24, RNASEL, PRKCZ,
EAF2, SERPINB7, HDAC1, TMEM50B, NEMP1, TAF12, H2AC8, CMKLR1, ATP6V0E1, PIK3R3, CTNS, SELENBP1, PRKAR2B, SLC46A3, ST3GAL5, NENF, STMN1, OSTM1, BTRC, ATP5IF1, NCOA4, LYZ, PPP1R2, RER1, PPP2R5A,
ATP6V1F, DIDO1, UBE2L6, TMEM59, COG5, ATP6V1A, PCK1, TMCO1, MMP1, OGA, ATP5MF, EIF2AK2, PSMC2, FPR3, GRIK2, ATP6V1B2, MFAP3L, BCL11B, ENPP1, TCAF1, SHQ1, CIDEA, ANKMY2, PARP11, SFT2D2,
JAK2, SPINK4, ALDH2, C3orf52, SIGLEC7, NDUFS3, KHDC4, CD72, ZNF280A, MAD2L1BP, TOMM70, ENPP4, TYROBP, TRPM4, MICA, PLEKHB2, PCSK1N, ULBP1, ARNT2, ZNF222, NAGA, TRAPPC4, ITCH, PMEL, GK3,
LANCL1, GMCL1, CSN1S1, BBS4, YIPF1, MFSD1, PTPRH, NALF2, PEX11A, PSAP, CISD1, ZBTB14, ATP6V1D, OTUD3, CHCHD7, PPIH, CEACAM7, FCER1A, DNM3, IK, PAPSS1, PDE6D, PEX1, RETREG1, PHKG2,
MARCHF2, TERF2IP, DCTN3, SERTAD3, GLCE, GLUL, POLR2G, AGO4, SNRNP25, CDK11A, PSME4, NDUFB11, NEIL3, PSMD13, FIRRM, ACP5, IFI30, CETN2, ATP6V0B, GALNT3, KLRD1, GLB1

Decreased expression (203):
AGL, CTBP1, APBA3, MARCKS, WDR43, OPRPN, ZNF395, KRAS, LDB2, CAPN15, JRKL, HTN1, TSPAN12, SMYD5, PHLDA1, TFEB, MICALL1, EHBP1, N4BP3, CCDC91, DOCK6, HTN3, CHRM3, FOXP3, OR2H2,
RGS5, SNX7, AKAP8, MYC, FXN, TLK1, GSDME, SMR3A, FBXW2, ADGRL2, SLC35F2, PCIF1, CHD9, CDK14, C1orf56, IRAK1, MLLT11, CST2, NID1, CRIM1, SLC6A3, SYNJ2, NSD2, SYNPO, ARF6,
KRT17, USP22, NCOR2, FMNL1, MED13, PFAS, FANCL, HNRNPA3, ORAI2, PTPN9, MTMR2, ZBTB38, MUC7, LRRC32, CDK18, RGS12, PTGER2, WSB2, ARAP3, EWSR1, VWA1, IER3, RC3H2, YWHAE, SMYD2,
KRT14, SFPQ, GABRG2, CTDSP1, TPI1, LPO, RAPGEF3, BICC1, PACS1, SERPINF2, NLE1, NDST1, KPNB1, MACF1, DPYS, ADAM17, KHDRBS3, GALNT6, AGPS, FLT1, SNRPE, KCTD3, CDC42EP1, TNIP2, RRAD,
FHL2, NRIP2, CALML3, SPRR3, KXD1, PGF, PLK2, CDH6, SLITRK5, SUCLG2, LIG3, DAZAP1, MOCS1, S100A11, URM1, SH3PXD2A, TP63, MRPL9, YARS2, WDR18, PPM1F, SMAD3, TIMM13, TGFB1I1, FXYD2,
SOX12, PRR4, PUF60, MRC2, TBR1, OPA3, TLCD3A, PKN1, MED16, ZFP36L1, FGFBP1, NR2F1, MED22, VPS13B, POU5F1P3, PCGF3, EBI3, TLE5, ZNF623, TGM1, SAP30L-AS1, FAM168A, COX10, NUP62, TNS3,
UPB1, RAD50, SMG5, SCRIB, TICAM1, SPRY2, PCNX1, BTBD2, ZNF146, ESRRG, TIMM9, MEX3C, DRG2, TRIM29, PDGFRB, ZMYM2, ADORA1, RBM41, PADI3, CHSY1, NACC2, DAGLA, UBXN2B, S100A2, RHOBTB3,
TRIP10, DDX54, CACNA1D, TARS1, SOWAHC, CCND2, C12orf43, FGF4, CYREN, ASTN2, PDGFA, TMEM94, ATP11B, RNF220, TCF3, SPIN1, SHB, LAS1L, RAB11FIP3, ALDH7A1, MAP4K5, ACKR2, ITGB4, CAPZA1, SMAD7,
SMR3B, EEF1D, CAVIN3

Gene set: BRD-K00418890
